# RNASE3

Organism: Homo sapiens
Source: Harmonizome dataset LINCS L1000 CMAP CRISPR Knockout Consensus Signatures
Set type: gene perturbation
Association: gene-gene associations by differential expression of gene A following perturbation of gene B
Measurement: gene expression by L1000 assay

ribonuclease, RNase A family, 3. The protein encoded by this gene belongs to the pancreatic ribonuclease family, a subset of the ribonuclease A superfamily. The protein exhibits antimicrobial activity against pathogenic bacteria [provided by RefSeq, Oct 2014] (NCBI Entrez Gene Database, 6037)

Increased expression (248):
ADI1, SCGB2A1, SCGB1D2, MT1G, MT1X, KRT15, S100P, KRT6A, SCGB2A2, STC2, IGFBP5, SERPINB2, MT1H, KRT5, SERPINA1, PRAME, S100A9, MT1HL1, NT5E, CXCL5, S100A12, KRT14, DKK1, CSTA, MT2A,
TFF3, CEACAM6, KRT6B, PI3, S100A7, SERPINB1, MAL, KYNU, CXCL8, XIC, TFPI2, MT1F, DDX21, CEACAM5, AMIGO2, MME, SPRR1B, MT1E, MSX1, SERPINB5, S100A8, CA12, ISG20, CHAC1, CEACAM1,
SIRT3, AKR1B10, SH3YL1, LPAR1, SFRP1, POPDC3, BCAT1, EFEMP1, RHCG, KRT16, GCH1, RCAN1, BCL2A1, AREG, CDC20, CRCT1, ADM, MID1IP1, MMP12, MAGEA3, AOC1, KRT7, KRT81, GPRC5A, DHRS2,
TRIM22, BAZ1A, MS4A3, CRISP3, SLC16A1, FXYD3, ANXA3, ASNS, SPRR2B, FBN2, DNAJB9, HERPUD1, ELANE, CD9, EGR1, NAV2, H2AC6, BTF3P11, SCEL, DSG3, CYP27B1, KRT13, GALNT10, DNM1L, COCH,
CREB5, GABRP, CLEC2D, STK17A, VLDLR, OLFM4, ALB, FGFBP1, SALL1, BMAL2, GAB2, ROBO1, PLCB4, PPBP, GAS2, TFF1, TGFBR3, CLTB, UCHL1, POU4F1, CAPN3, SLC2A3, LEF1, CALB1, PEG10,
TACSTD2, FBXO11, SERPINB4, SYT1, CD55, H2BC5, SPRR3, CIAO3, MAGEA12, APOH, DNAJC12, PITX3, LTBP1, IPO7, APOA1, ALOX12, CLPX, DLX5, PENK, GOLT1B, LY6D, IL1RN, VEGFC, IGFBP6, ME2,
ID3, RPS26, SMAGP, SCN3A, NDC1, SELE, KRT17, AGPS, LGR5, MCL1, CRYBG1, FERMT1, TAX1BP1, CCL20, PSAT1, TGFBR2, MAGEA1, TP53I3, SULT1C2, IFI27, VPREB1, OFD1, ELAPOR1, DENND4A, KRT1,
CXCL3, SERPINB3, CKS2, TM4SF1, DNAJC10, STX18, PTGFR, RELB, ITK, FCF1, RGS4, SERPINA5, PAPPA, MAGEA4, SPRR1A, CHST15, TPBG, ESR1, GRK5, EIF5B, TRIM29, GNA13, RUFY2, SLPI, DMAC2L,
RUNX1T1, PTCH1, COL4A5, MBIP, BIRC3, CDKN1A, TKTL1, EMP1, GADD45A, ADAM10, DSP, P2RY14, KCNJ2, PF4V1, EREG, ACP1, MNDA, LYPD3, S100A14, PF4, TAF1D, ETNK1, RHOB, KRT8, CEMIP,
B3GNT2, THSD7A, PLOD2, PITX1, BANK1, MB, EIF3K, SERPINB8, AZU1, FOXO1, RGS20, H2BC12, MBOAT2, SERPINB9, DDX10, SLC6A14, PRRG1, CFD, PRTN3, CLCA4, TCL1A, MT1M, NBN

Decreased expression (249):
CHP1, NFKBIE, CD36, GPX3, MAP7, SPON1, FASN, ASPN, SPINK2, PDLIM3, NUAK1, ADH1B, CHRDL1, CES1, FXYD6, LGALS1, HOPX, CEBPA, RNASE1, PLA2G2A, MYH11, ANOS1, A2M, GUCY1A1, GNAS,
ELN, DEGS1, MCOLN1, NUSAP1, CRIP2, SLC29A1, SORBS1, LCP1, RARRES2, EIF5A, NPTX2, TPSAB1, FABP4, PROM1, MAF, PRKACB, STAB1, ARHGEF40, CPA3, RNASE6, ENC1, HAT1, SPRY1, MAOA, KLHDC3,
DHDDS, TGFB1, IFI6, SCD, PLN, ITGA7, ACTG2, NR2F1, CBX6, CD300A, FILIP1L, NNMT, ADGRF5, IGF1, CPE, MSMB, DPYSL3, SIKE1, GLO1, BGN, VASH1, CD74, ACTC1, AHR, SFTPC,
HSPB8, CCND2, GPNMB, SPCS3, AEBP1, H2AX, SORT1, KANK2, CD84, TXNIP, LY6E, ZFPM2, IL10RA, TIMP3, MSLN, DCPS, TGM2, PBX3, DNAAF5, RHOBTB3, ACSL1, SASH3, GPM6A, SPARC, SOD3,
CTSW, PTGIS, PLAT, PDZD2, ACAA2, PAX6, ACOT9, HEY1, RCAN2, LOC283683, SRF, LAMP5, CALHM2, MREG, GGA1, PCGF2, POLE2, MBL2, PODXL, C6, TMSB15A, ZFP36L1, TCIM, HLA-DRA, FPR3,
ABHD2, CLDN3, L1CAM, TM9SF3, GSN, GCHFR, MFGE8, CD163, PEA15, ZNF264, TARP, CENPU, MYL9, KAZN, PNOC, RBPMS, NCAPD2, ACSL5, ENG, ARHGAP29, BPIFA1, CHST12, ST6GAL1, COL3A1, NR1D2,
SUB1, NACC2, MEF2C, KCNK3, ELK3, SLC12A7, TNS1, CLDN16, NQO2, PSMD10, RGS1, GOLIM4, SUV39H1, ADARB1, G6PD, NELFB, WFDC1, RFC2, CILP, MAD2L1BP, CDK2AP1, EEF1A2, MICAL2, DNAAF1, NFATC3,
EXPH5, AOC3, RPS6KA1, ARHGEF3, ZBTB18, FLT1, TRIM8, PLXND1, SCARB2, GATA2, VPS72, C11orf21, GPRC5C, RXRA, PIK3R1, KCND3, SPRING1, TSPAN32, FGFR3, ADO, PRELP, TTLL12, MFAP2, CDH6, CFH,
RASGRP3, SDHA, CCR5, DPYSL2, CCNB1, OLFML2A, GUCY1B1, DXO, CIDEA, SH3BGRL, CNPY3, BRD9, NFATC1, SLC44A4, ITGAE, RAMP1, SDHAP1, VWA5A, LY86, NUTF2, CENPB, CDC5L, GRAMD4, COL10A1, TMEM47,
C1QA, CRYAB, LIMCH1, TMEM204, CXCR4, IER5, SPATS2L, CDH5, MAP3K5, NPR1, CBFA2T3, APLNR, VCAN, STK10, PPP1R26, CYP27A1, ARHGDIA, HLA-DRB1, C7, SPRY4, PLVAP, SNU13, CYBRD1, PDE4A

Link: https://ncbi.nlm.nih.gov/gene/6037
